CRCGN013_HEPG2_24H:D14
Homo sapiens, Harmonizome dataset Carcinogenome Chemical Perturbation Carcinogenicity Signatures

dimethyl terephthalate 20.2 um perturbation at 24 h in HEPG2 (Carcinogenome)

Set type: small molecule perturbation
Association: gene-small molecule perturbation associations by differential expression of gene following small molecule perturbation
Measurement: gene expression by L1000 assay

Increased expression (31):
- RRS1 (regulator of ribosome synthesis 1)
- UBQLN2 (ubiquilin 2)
- CHMP6 (charged multivesicular body protein 6)
- ABCC5 (ATP binding cassette subfamily C member 5)
- ABHD6 (abhydrolase domain containing 6, acylglycerol lipase)
- IKZF1 (IKAROS family zinc finger 1)
- PPARG (peroxisome proliferator activated receptor gamma)
- TBP (TATA-box binding protein)
- SOCS2 (suppressor of cytokine signaling 2)
- HOXA10 (homeobox A10)
- DYRK3 (dual specificity tyrosine phosphorylation regulated kinase 3)
- GPER1 (G protein-coupled estrogen receptor 1)
- ETS1 (ETS proto-oncogene 1, transcription factor)
- MAP3K4 (mitogen-activated protein kinase kinase kinase 4)
- NOL3 (nucleolar protein 3)
- ADAT1 (adenosine deaminase tRNA specific 1)
- MCUR1 (mitochondrial calcium uniporter regulator 1)
- CCNF (cyclin F)
- JADE2 (jade family PHD finger 2)
- HOXA10-HOXA9 (HOXA10-HOXA9 readthrough)
- XKR8 (XK related 8)
- ECHDC1 (ethylmalonyl-CoA decarboxylase 1)
- NHERF4 (NHERF family PDZ scaffold protein 4)
- KIF18B (kinesin family member 18B)
- KIF20A (kinesin family member 20A)
- IL18RAP (interleukin 18 receptor accessory protein)
- PRR7 (proline rich 7, synaptic)
- LDAH (lipid droplet associated hydrolase)
- CA2 (carbonic anhydrase 2)
- LRRN2 (leucine rich repeat neuronal 2)
- DIO3 (iodothyronine deiodinase 3)

Decreased expression (37):
GNAS HMG20B GDF15 CASP3 TARBP1 LDHD CCNB1 PCNA CCNB2 YTHDF1 NUP85 CCP110 ZNF586 LNX1 MVP PRPF4 LGR5 PPP1R9A SLC44A1 HLA-DMA TJP2 MAP9 SAP30BP SLC7A5 AKAP8
OXA1L MAP3K2 TLR4 VIM HIVEP1 RALA NUP205 TMEM35A SENP7 STX18 FAM50A C5
